BRD-K78469924
Homo sapiens, Harmonizome dataset LINCS L1000 CMAP Chemical Perturbation Consensus Signatures

Set type: small molecule perturbation
Association: gene-small molecule associations by differential expression of gene following small molecule perturbation
Measurement: gene expression by L1000 assay

Increased expression (207):
COX4I1, GNAI2, RAB4B, NUP93, DCXR, PRR13, ECH1, MEG3, ETHE1, LGALS4, SIRT6, NARF, NAT2, TIMP2, ARHGAP33, JPT1, RIMS3, TBCB, RPS6KA1, HSPB3, CAND2, RBM42, KRT20, HECTD3, APMAP,
ATP6V0D1, TNNI3, CHODL, MXD3, EIF4A3, FADS3, REEP1, AKR1A1, CD72, MAGEL2, RPUSD2, MYL6, CADPS, EFNA3, PDE6D, TMEM53, SIRT7, CAMK2G, H1-2, B4GAT1, CLEC4M, PCK1, L1CAM, PCYOX1L, VAMP1,
PPIP5K1, LMAN2, ZNF671, PMCH, PAFAH1B3, GNAO1, ASS1, CHMP1A, PNPLA2, SMPD1, SDHAP1, CSPG5, NAGA, HSD11B2, EFCAB14, WLS, FABP1, BCL9, INA, NAGK, ACOT7, PNPLA6, AAAS, SCN3B, ATP6V0B,
HDAC1, CCL8, AP2M1, CIB1, SEPTIN6, CNTNAP1, HACD2, FOXL2, ATP5IF1, MMP15, NAPA, MPPED2, UGT2B17, SUGP1, DDX25, SSBP3, HMGCL, COX6B1, SYNGR2, MAPK11, IL10RB, ARMC7, ATP5F1B, YIPF3, CD81,
TK1, MARCHF2, KCTD2, GABRE, CIITA, CHCHD7, KATNB1, CXADR, NSF, TRIM21, TESK1, SYN1, ILK, TARDBP, PARD6A, CYP3A5, MAB21L2, SCARB1, ATP10D, CLEC11A, SH2D2A, CLEC10A, BORCS6, DIRAS2, HSD17B2,
OLFM1, MEP1A, MAP3K3, ADAMTS3, CELSR3, ATP6AP1, LMBR1L, IGFLR1, UBE2L6, ETFB, SDC3, NKX3-2, NADSYN1, NDP, ATP6V0C, SIRT2, NRBP1, CCDC71, GSDMB, EIF3K, GPS1, PLA2G2A, BCAP31, SECTM1, NTSR2,
MAPT, ITIH4, C2CD2L, LIG1, IGSF6, ABLIM3, IGSF3, IDH1, CDK5, TUBB4A, SERPINA5, TST, ETNPPL, STAT3, SLC46A3, NHERF1, DNAJC8, TERF1, PTPRH, KLK8, SLC67A1, CLCA1, AMFR, SNAP29, TMSB15A,
FCHO1, GH2, ICMT, ACD, TSHB, GUCY2C, PGRMC1, IK, GTF2E1, APLP1, ZNF529, CALM3, CDC25B, GUCA1A, RUNDC3A, PEX2, HAUS5, TRIM36, DGKA, FKBP15, GRIK2, PTCH1, SYT13, ELMO2, GPM6A,
HYAL2, UGT2B15, WNT5A, PPIG, LGALS9, SNCG, MKNK1

Decreased expression (191):
TTC27, PUM3, ZNHIT6, CYP24A1, GCFC2, NOC3L, GATA1, NOP14, STAMBP, DYNLL1, PTPN12, EPHA2, WDR43, KLF1, MTMR2, PPP4R1, GPN1, PAPPA2, GFI1B, FBXL4, POLI, OGFRL1, TAL1, AGR2, TIAL1,
CCDC59, SSX3, EIF2D, ZNF202, ABCE1, FKBP11, POLR3D, BPIFA1, WAC, IBTK, INPP4B, E2F6, PLAA, URB1, SMAD2, MAP4K5, FHL2, NUP155, BARX1, GTF3C2, SLC16A4, SPART, RBBP8, BICC1, CCT4,
HAS2, BHLHE40, MSANTD2, SOCS6, SPATS2L, SLC25A37, INAVA, IER5, GP2, CCNB1IP1, UGGT2, ZZZ3, MTPAP, KRT33B, GSAP, DKK4, BRIX1, LXN, SLC25A13, GCLM, MLH3, CHD1L, GALNT1, DIMT1, HDDC2,
ELK3, KCNJ15, PDZD8, TACSTD2, MPIG6B, SLC6A14, PTER, U2SURP, SVIL, LIN7A, KCMF1, LBR, JCHAIN, DKK1, TLE6, IL5RA, YAP1, WIPF1, KRT5, UTP20, SPRR3, GTPBP4, SLC12A6, MCM9, NBN,
MYC, SOCS5, DNAJC10, FOSL1, MUC5AC, KHNYN, ZNF33B, AGO2, RIPK2, MALT1, SFN, CYREN, IPO5, DUSP13B, SMAGP, SMAD3, PDLIM4, FOXC1, RAB40AL, LDHB, METTL9, SCEL, ALDH1A3, MAST4, FEZ2,
POU2AF1, HSPA1A, DR1, DUS4L, CSNK1G3, EVC, KIF2A, RRP15, MYH10, BCL7B, PTGES, KRT6A, DNAJB1, PDGFC, NYX, GRSF1, STAM, PICALM, SYNJ2, LTBR, HAVCR1, NAMPT, POLR3E, PLIN2, VRK2,
GRWD1, TRIM13, ALX1, NOL6, RABGAP1L, ICAM4, CHD1, NRIP1, FUT8, GEMIN6, ODR4, COPS2, SMYD2, CDC73, UPK1B, S100P, ZC3H7A, EGOT, TGFA, SLC35F2, BAG3, KRABD4, LYRM4, CLCF1, VRK1,
DDX47, GAST, ALOX5AP, MAFF, KRT6B, GATAD1, NBAS, KEAP1, DNAJC2, ABL1, EHBP1, HIF1A, PRKD3, MXRA8, ITGBL1, BCAS3
